Organism: Homo sapiens
Source: Harmonizome dataset Tahoe Therapeutics Tahoe 100M Perturbation Atlas
Set type: drug perturbation
Association: gene-drug perturbation associations by differential expression of gene following drug perturbation
Measurement: gene expression by RNA-seq

Increased expression (100):
- HSP90B1 (heat shock protein 90 beta family member 1)
- EXT1 (exostosin glycosyltransferase 1)
- UBC (ubiquitin C)
- PDIA4 (protein disulfide isomerase family A member 4)
- SMAD3 (SMAD family member 3)
- ADARB1 (adenosine deaminase RNA specific B1)
- HSPA5 (heat shock protein family A (Hsp70) member 5)
- HYOU1 (hypoxia up-regulated 1)
- TNFRSF21 (TNF receptor superfamily member 21)
- INTS6 (integrator complex subunit 6)
- PDIA3 (protein disulfide isomerase family A member 3)
- DNAJC3 (DnaJ heat shock protein family (Hsp40) member C3)
- LMO7 (LIM domain 7)
- CTNNA1 (catenin alpha 1)
- ATXN1 (ataxin 1)
- CTBP2 (C-terminal binding protein 2)
- PCBP2 (poly(rC) binding protein 2)
- ZSWIM6 (zinc finger SWIM-type containing 6)
- TRAPPC9 (trafficking protein particle complex subunit 9)
- TJP1 (tight junction protein 1)
- HSP90AB1 (heat shock protein 90 alpha family class B member 1)
- HIVEP2 (HIVEP zinc finger 2)
- AHNAK (AHNAK nucleoprotein)
- CTNND1 (catenin delta 1)
- VMP1 (vacuole membrane protein 1)
- EEF2 (eukaryotic translation elongation factor 2)
- ACTN4 (actinin alpha 4)
- GCNT3 (glucosaminyl (N-acetyl) transferase 3, mucin type)
- RPS27A (ribosomal protein S27a)
- FNDC3B (fibronectin type III domain containing 3B)
- DSCAM (DS cell adhesion molecule)
- PDLIM5 (PDZ and LIM domain 5)
- OGA (O-GlcNAcase)
- MBNL2 (muscleblind like splicing regulator 2)
- AGAP1 (ArfGAP with GTPase domain, ankyrin repeat and PH domain 1)
- EEF1A1 (eukaryotic translation elongation factor 1 alpha 1)
- PPP1R15A (protein phosphatase 1 regulatory subunit 15A)
- P4HB (prolyl 4-hydroxylase subunit beta)
- APLP2 (amyloid beta precursor like protein 2)
- HUWE1 (HECT, UBA and WWE domain containing E3 ubiquitin protein ligase 1)
- VCL (vinculin)
- PDIA6 (protein disulfide isomerase family A member 6)
- CANX (calnexin)
- PLEC (plectin)
- SAMD4A (sterile alpha motif domain containing 4A)
- TUFT1 (tuftelin 1)
- KDM6A (lysine demethylase 6A)
- FAT1 (FAT atypical cadherin 1)
- MYH9 (myosin heavy chain 9)
- SEL1L (SEL1L adaptor subunit of SYVN1 ubiquitin ligase)
- CEMIP2 (cell migration inducing hyaluronidase 2)
- ABTB2 (ankyrin repeat and BTB domain containing 2)
- MCL1 (MCL1 apoptosis regulator, BCL2 family member)
- SLC7A11 (solute carrier family 7 member 11)
- SPTAN1 (spectrin alpha, non-erythrocytic 1)
- SFPQ (splicing factor proline and glutamine rich)
- NPM1 (nucleophosmin 1)
- ANKRD11 (ankyrin repeat domain 11)
- SLC7A1 (solute carrier family 7 member 1)
- PTK2 (protein tyrosine kinase 2)
- CALR (calreticulin)
- SPTBN1 (spectrin beta, non-erythrocytic 1)
- CYP3A5 (cytochrome P450 family 3 subfamily A member 5)
- HNRNPA2B1 (heterogeneous nuclear ribonucleoprotein A2/B1)
- ATP2A2 (ATPase sarcoplasmic/endoplasmic reticulum Ca2+ transporting 2)
- TOP1 (DNA topoisomerase I)
- ASAP1 (ArfGAP with SH3 domain, ankyrin repeat and PH domain 1)
- RBM39 (RNA binding motif protein 39)
- ARIH1 (ariadne RBR E3 ubiquitin protein ligase 1)
- PDZD8 (PDZ domain containing 8)
- SEC31A (SEC31 homolog A, COPII component)
- HSPA9 (heat shock protein family A (Hsp70) member 9)
- PPP6R3 (protein phosphatase 6 regulatory subunit 3)
- ERN1 (endoplasmic reticulum to nucleus signaling 1)
- HDLBP (high density lipoprotein binding protein)
- SND1 (staphylococcal nuclease and tudor domain containing 1)
- IMMP2L (inner mitochondrial membrane peptidase subunit 2)
- HERPUD1 (homocysteine inducible ER protein with ubiquitin like domain 1)
- CALU (calumenin)
- JUN (Jun proto-oncogene, AP-1 transcription factor subunit)
- PRR5L (proline rich 5 like)
- SUPT5H (SPT5 homolog, DSIF elongation factor subunit)
- ERRFI1 (ERBB receptor feedback inhibitor 1)
- ARHGAP29 (Rho GTPase activating protein 29)
- EIF3A (eukaryotic translation initiation factor 3 subunit A)
- EIF4B (eukaryotic translation initiation factor 4B)
- SIK3 (SIK family kinase 3)
- PLK2 (polo like kinase 2)
- IFRD1 (interferon related developmental regulator 1)
- RBM33 (RNA binding motif protein 33)
- DNAJC5 (DnaJ heat shock protein family (Hsp40) member C5)
- NSMCE2 (NSE2 SUMO ligase component of SMC5/6 complex)
- LCOR (ligand dependent nuclear receptor corepressor)
- LRBA (LPS responsive beige-like anchor protein)
- FLNA (filamin A)
- UBR4 (ubiquitin protein ligase E3 component n-recognin 4)
- PRKN (parkin RBR E3 ubiquitin protein ligase)
- AKAP13 (A-kinase anchoring protein 13)
- ZFAND3 (zinc finger AN1-type containing 3)
- ARHGEF12 (Rho guanine nucleotide exchange factor 12)

Decreased expression (100):
FTL, TPT1, NDRG1, FTH1, GAPDH, LOC102724023, RPS6, RPL35A, RPLP1, SLC12A2, TMSB10, RPS19, PTMA, ATP1B1, B2M, PLAUR, RPLP0, SERPINA1, RPL34, ID1, KRT19, RPL11, KRT18, LDHA, RPS8,
LYZ, EGR1, PPDPF, RPL12, RPS24, SCD, RPL31, S100A10, KLF10, HMGA1, S100A6, PGK1, RPS3, LOC112694756, RPS14, ACTG1, ITPKC, S100P, RPS21, RPL23, YWHAB, RPL26, NECTIN2, LGALS4, ANXA2,
RPL27A, RPL9, WASF2, RPS12, RPS13, RPL37, TPI1, RPL19, KPNB1, EIF1, RPL13A, RPL30, MYL12B, PTPN12, CNRIP1, SERF2, CRABP2, TM4SF4, GPX2, DIAPH2, ASTN2, RPS23, IRF2BP2, SLC25A5, RPS27,
KLF3, SPINT2, FRY, TMBIM1, CD55, SH3BGRL3, RPL7, RACK1, PHLDA2, TMC5, RPL18, TUBB4B, ARF1, FOSL1, SMURF1, TMEM45B, KLF6, WDR45B, MKI67, NAALADL2, FOS, GNPDA1, KLK10, RPL36A, S100A9

Gene set: S-Adenosyl-L-methionine (disulfate tosylate)_HT-29
S-Adenosyl-L-methionine (disulfate tosylate) perturbation in HT-29 cell line (Tahoe Therapeutics)
